# BRD-K68174511_torin-2_MCF10A_3_h_3.33_um

Organism: Homo sapiens
Source: Harmonizome dataset LINCS L1000 CMAP Signatures of Differentially Expressed Genes for Small Molecules
Set type: small molecule perturbation
Association: gene-small molecule associations by differential expression of gene following small molecule perturbation
Measurement: gene expression by L1000 assay

Increased expression (63):
- 1060P11.3
- ALDH2 (aldehyde dehydrogenase 2 family member)
- ARID4B (AT-rich interaction domain 4B)
- ASCL1 (achaete-scute family bHLH transcription factor 1)
- BRD8 (bromodomain containing 8)
- BTG1 (BTG anti-proliferation factor 1)
- CBLB (Cbl proto-oncogene B)
- CCNB1IP1 (cyclin B1 interacting protein 1)
- CCNG2 (cyclin G2)
- CDKN1B (cyclin dependent kinase inhibitor 1B)
- CDKN1C (cyclin dependent kinase inhibitor 1C)
- CFH (complement factor H)
- CGA (glycoprotein hormones, alpha polypeptide)
- CRIP1 (cysteine rich protein 1)
- CXCR4 (C-X-C motif chemokine receptor 4)
- DCN (decorin)
- DEPP1 (DEPP autophagy regulator 1)
- EFNA1 (ephrin A1)
- FNTA (farnesyltransferase, CAAX box, subunit alpha)
- GABARAPL1 (GABA type A receptor associated protein like 1)
- GADD45B (growth arrest and DNA damage inducible beta)
- GATA3 (GATA binding protein 3)
- GPX3 (glutathione peroxidase 3)
- GZMA (granzyme A)
- HBP1 (HMG-box transcription factor 1)
- HMGB2 (high mobility group box 2)
- HOXC6 (homeobox C6)
- ID2 (inhibitor of DNA binding 2)
- ITM2A (integral membrane protein 2A)
- KHDC4 (KH domain containing 4, pre-mRNA splicing factor)
- KIF14 (kinesin family member 14)
- KLHL21 (kelch like family member 21)
- KLHL24 (kelch like family member 24)
- LOC100272216
- LY6E (lymphocyte antigen 6 family member E)
- N4BP2L1 (NEDD4 binding protein 2 like 1)
- N4BP2L2 (NEDD4 binding protein 2 like 2)
- NEAT1 (nuclear paraspeckle assembly transcript 1)
- NR3C1 (nuclear receptor subfamily 3 group C member 1)
- OGA (O-GlcNAcase)
- PDCD4 (programmed cell death 4)
- PLAAT4 (phospholipase A and acyltransferase 4)
- PNKP (polynucleotide kinase 3'-phosphatase)
- PSPC1 (paraspeckle component 1)
- RARRES1 (retinoic acid receptor responder 1)
- RIOK3 (RIO kinase 3)
- RSRP1 (arginine and serine rich protein 1)
- SAT1 (spermidine/spermine N1-acetyltransferase 1)
- SERPINF1 (serpin family F member 1)
- SLC35F2 (solute carrier family 35 member F2)
- SLC5A3 (solute carrier family 5 member 3)
- SNHG32 (small nucleolar RNA host gene 32)
- SOX4 (SRY-box transcription factor 4)
- SRSF7 (serine and arginine rich splicing factor 7)
- STX1A (syntaxin 1A)
- SYNE2 (spectrin repeat containing nuclear envelope protein 2)
- TFPI (tissue factor pathway inhibitor)
- TFPI2 (tissue factor pathway inhibitor 2)
- TMT1A (thiol methyltransferase 1A)
- TNFSF10 (TNF superfamily member 10)
- TSC22D3 (TSC22 domain family member 3)
- TXNIP (thioredoxin interacting protein)
- VAV3 (vav guanine nucleotide exchange factor 3)

Decreased expression (71):
- ACTN1 (actinin alpha 1)
- ADRB2 (adrenoceptor beta 2)
- B4GALT5 (beta-1,4-galactosyltransferase 5)
- CCND1 (cyclin D1)
- CCNE2 (cyclin E2)
- CDC25A (cell division cycle 25A)
- CEACAM6 (CEA cell adhesion molecule 6)
- CHEK1 (checkpoint kinase 1)
- CNOT4 (CCR4-NOT transcription complex subunit 4)
- CPB1 (carboxypeptidase B1)
- CRCT1 (cysteine rich C-terminal 1)
- CSTA (cystatin A)
- CTSC (cathepsin C)
- DHRS2 (dehydrogenase/reductase 2)
- DKC1 (dyskerin pseudouridine synthase 1)
- DKK1 (dickkopf Wnt signaling pathway inhibitor 1)
- DLC1 (DLC1 Rho GTPase activating protein)
- DUSP6 (dual specificity phosphatase 6)
- EGR1 (early growth response 1)
- EREG (epiregulin)
- ESF1 (ESF1 nucleolar pre-rRNA processing protein)
- F3 (coagulation factor III, tissue factor)
- FEZ1 (fasciculation and elongation protein zeta 1)
- FHL2 (four and a half LIM domains 2)
- FOSL1 (FOS like 1, AP-1 transcription factor subunit)
- GATM (glycine amidinotransferase)
- GNAS (GNAS complex locus)
- GSTP1 (glutathione S-transferase pi 1)
- HBEGF (heparin binding EGF like growth factor)
- HES1 (hes family bHLH transcription factor 1)
- HK2 (hexokinase 2)
- HMGCS1 (3-hydroxy-3-methylglutaryl-CoA synthase 1)
- HSPA1A (heat shock protein family A (Hsp70) member 1A)
- IDH1 (isocitrate dehydrogenase (NADP(+)) 1)
- IL1A (interleukin 1 alpha)
- IL1B (interleukin 1 beta)
- ISOC1 (isochorismatase domain containing 1)
- KRT14 (keratin 14)
- KRT5 (keratin 5)
- KRT6A (keratin 6A)
- KRT6B (keratin 6B)
- LEF1 (lymphoid enhancer binding factor 1)
- MAT2A (methionine adenosyltransferase 2A)
- NETO2 (neuropilin and tolloid like 2)
- NIP7 (nucleolar pre-rRNA processing protein NIP7)
- NQO1 (NAD(P)H quinone dehydrogenase 1)
- PHLDA1 (pleckstrin homology like domain family A member 1)
- PHLDA2 (pleckstrin homology like domain family A member 2)
- PNO1 (partner of NOB1 homolog)
- POLR1C (RNA polymerase I and III subunit C)
- PON2 (paraoxonase 2)
- PPP1R3C (protein phosphatase 1 regulatory subunit 3C)
- PTGER4 (prostaglandin E receptor 4)
- PTHLH (parathyroid hormone like hormone)
- RPIA (ribose 5-phosphate isomerase A)
- RRS1 (regulator of ribosome synthesis 1)
- S100A8 (S100 calcium binding protein A8)
- SERPINB2 (serpin family B member 2)
- SFN (stratifin)
- SGK1 (serum/glucocorticoid regulated kinase 1)
- SOX9 (SRY-box transcription factor 9)
- SPRR1A (small proline rich protein 1A)
- SPRR1B (small proline rich protein 1B)
- SPRR2B (small proline rich protein 2B)
- SPRR3 (small proline rich protein 3)
- TACSTD2 (tumor associated calcium signal transducer 2)
- THAP11 (THAP domain containing 11)
- THBS1 (thrombospondin 1)
- WT1 (WT1 transcription factor)
- ZFP36L1 (ZFP36 like 1 zinc finger CCCH-type)
- ZFP36L2 (ZFP36 like 2 zinc finger CCCH-type)
